# GSE193258,GSE193259 9 V 12 OSIMERTINIB HUMAN

Organism: Homo sapiens
Source: Enrichr library RummaGEO DrugPerturbations 2025
Set type: genes differentially expressed after treatment with a drug or compound
Resource: https://rummageo.com/

Up-regulated or higher (1029):
SLC22A23, PLCXD3, NGRN, SEC14L2, PDLIM5, EVA1A, MICALL2, EML1, TBL1Y, LGALS3BP, SGCE, LITAF, KCTD20, TLE3, BCR, STAP2, WNT11, TNS3, CHST2, TAOK2, GGA3, GALNT10, NSMCE3, MPZL1, TMEM40,
FBLN7, DVL3, DUOX2, SLC25A45, EMC10, HLA-A, GPR107, GCNT4, MOV10L1, EVPLL, SH3TC2, DAAM1, PTGDS, TMEM179, PGCKA1, SLC9A9, COPB1, SSH2, AOPEP, TUT7, LAMC1, BPGM, IQCE, PHKB, BOK,
KCNS3, DOCK2, PRRG4, TMSB4X, ARHGAP28, MMP24OS, UPK3BL2, PLCXD2, PRAF2, CNNM1, NCAM1, PLCD3, SDR42E1, ADGRF5, FKBP9, PRPSAP1, ZNF431, TFAP2C, TRIM4, TRIM21, BCL2L13, AGR3, MVB12B, SLC38A10, SYNGR2,
SFRP1, P4HA2, FOXC1, CREB3L1, PHYHIPL, GPAT2, STAU1, KLHDC10, KASH5, RASGEF1B, GNE, VWA2, RNASEH2A, GSE1, IRX2, DUOXA2, RNF43, SEC11A, DMWD, WWC3, TUB, GATA4, TRIM24, SAMD9L, TTC9,
RHBDL3, RELL1, CHST14, PSEN2, TMEM87A, DIS3L, AKIP1, AFAP1, ILK, SLC16A9, APIP, LRRC45, GRIK5, BCOR, VWA5B2, LINGO1, ARFGEF2, CKAP4, GLI2, B3GALT4, NPRL3, THBD, CEP112, LRRC66, CRTAC1,
ADGRG2, ADGRB2, IGFBP7, CDC42BPG, STAT3, RCAN2, RNF207, EGFL7, EVC2, RABL2B, VWA5A, SACK1B, CLTC, TMEM255B, LPCAT2, EXOC6B, MFSD11, CDC42BPB, ZFP41, XKR7, SOX11, ABHD16A, COCH, DRD1, AKT1,
COL17A1, CLU, LMBR1, ZNF853, BLCAP, TTC8, TTC38, CD22, KLHDC7A, RNF24, CD82, PLEKHA7, GUSB, ALPP, TSPAN2, ANKMY2, CCDC85A, ZNFX1, ARHGEF11, MARVELD1, C1QL3, BET1L, MATN2, ACSM1, PI4K2B,
ANO3, PARP6, NFIX, TIMP2, OGDH, ZNF512B, FBH1, HFE, GAS2L2, FEM1B, CDK14, CCDC92, FAM114A1, LRP1B, MICA, TPRN, ATF6, JOSD1, THBS1, SPOCD1, TOM1L2, ARL8A, SFTPD, BATF, MADD,
SYT9, HECW2, BDKRB2, TMEM62, NPY4R2, CLIC2, SERPINB7, CCDC74A, RRAS, LAMP3, TCEA3, FOXF2, POU3F1, ZFP3, PIK3C2B, CNTN5, GSTM4, ARSA, CREBBP, IGFBP4, GTF2IRD2B, ZNF334, FRY, AREL1, IRX6,
USP9Y, CHORDC1, SMAD6, DNAJC10, BANK1, PRPF38B, CYB5R3, NEK9, SLC9D1, NAGA, MMAB, PYCARD, PGBD5, ZNF592, PRKCQ, TMED10, CALU, SOD3, CLSTN1, BNIP2, SLC31A2, ABCC10, RASSF3, B3GNT9, INTS15,
SLC26A11, CTSL, PRKCH, TRIM44, KIF26A, SMPD1, CNTNAP3, JHY, ZSCAN29, PIGS, ZNF318, ELMOD3, PAQR4, NBPF12, DMRT3, SPECC1L, ABCC1, ATOSA, NECTIN3, SMIM3, UNC119, ELMO2, PTPRK, TCHH, KCNH2,
TMEM184B, ALCAM, TRAM2, CPLANE1, ANKS6, PIWIL4, PICK1, MAN1A1, KLHDC7B, TNS4, CMPK2, HGFAC, UBL3, FAM174B, S100A4, ERAP2, CD59, SPATS2L, BLTP3A, STIM1, ANK1, FOXRED2, EIF5A2, SMAD3, SEPTIN5,
ZNF646, XK, TFCP2L1, VSIR, DUOXA1, CBLN3, CCZ1B, IFNGR1, FHDC1, KIRREL3, ZFY, FUT8, LAYN, ACSS3, TMPRSS11F, NES, BID, LRP3, LRRTM1, WDR41, SIDT1, SCN1B, MAMDC2, OTUD5, ZDHHC4,
CCDC9B, RAB11FIP4, CXCL16, TRAPPC14, NEO1, PAX7, FBXW10B, AMFR, SLC15A2, ADAM19, NIBAN1, RNF141, KCNJ4, ROBO1, PERP, ASAH1, CROT, TIRAP, GNPTG, OLFML2B, ZNF316, EVA1C, WDR13, SYVN1, PKHD1,
FBXO2, EXT2, YIPF3, CRACDL, HLA-C, PPP2R2C, TFEB, SLC39A7, SSPN, ZNF319, ZNF629, GSTM3, GTF2IRD1, CES4A, SLC12A7, TRIM16, GGA1, LMF2, ZNF34, TINF2, PPP6R2, GLUL, PRRG2, SOWAHB, TOX2,
BRD1, HTATIP2, EPB41L4A, GSTM5, SGSM3, HEATR5A, TTLL11, ARNT2, H2BC12, PTGR1, RAB3IL1, TCP11L1, GUCA2B, C1GALT1, RTN4R, FOXI3, TMOD3, RTL6, SMIM29, ACO2, SERPINE2, LMBRD2, ANGPTL2, VEPH1, SNX13,
PRRG1, ARHGAP35, NPTXR, PLEKHO2, NPIPA9, SOCS1, AMPD3, B4GALT4, TMEM184A, HSD3B7, EPHA3, TP53I11, SKIC2, CTSZ, HMSD, ARPIN-AP3S2, GSTT2B, RRAS2, ZC3H7B, CPA6, WNT5A, CRELD2, ADGRG1, CDK5, PCSK6,
NLGN4Y, LFNG, CDR2L, DOCK4, FBP1, GABBR1, CABIN1, SPNS2, C1QTNF5, PTPRD, NOMO2, ZNF132, CORO6, PSG8, FBXW4, BMP1, KHK, ADAM23, ABAT, CADM2, ACHE, DGCR2, CASKIN2, NRCAM, NIPAL4,
H2BC15, RHBDD2, RPS4Y1, SFMBT2, MUC3B, ITLN1, BTN2A1, EXOC7, DAB2, IRAG1, TANC2, EIF1AY, SLC29A3, RNF135, TSC2, HPS5, GOLGA6C, DYNLRB1, PLEKHG6, PORCN, CYTH1, GCC1, RASD2, CDC50B, PTGS2,
FURIN, RBP1, NIPAL2, PSMA7, FADS2, DKK2, ADCK2, SOX9, LMO2, MAPK14, SIRAL2, PNMA8A, CNKSR2, ETNK2, TOB1, BMP7, NWD2, DOCK8, LGMN, GPR161, SCAPER, CMKLR2, ARHGAP20, TMEM168, ZNF764,
F8A3, ACSF2, CHST10, PEG3, CEACAM6, PKP2, SERPINH1, FBF1, CMTR1, ZBED2, PMEPA1, BFAR, MMP7, ITGB5, ST6GALNAC3, TTC7A, THSD4, SPTBN5, NCSTN, MGAT4A, ATOH8, ERGIC3, MARCHF2, FAT1, SHISA9,
NANOS1, TEAD3, ADAMTS14, SPINT1, SETBP1, UBN1, COL6A2, C5, PARP11, ZKSCAN3, LGALS9C, LGALS12, SNX19, ARID3A, KDM5D, LGALS9, KIAA0040, VSTM2L, FBXL7, CYP27C1, TSPAN3, STK33, TOLLIP, RHOT1, BNIP5,
EXOC2, SHC3, SLC39A9, PLAAT2, CREB3L2, CRTC3, TGOLN2, BMP8A, PDLIM1, SGCB, VILL, SKIL, EP300, FBXO3, CCP110, COL8A1, FBXL17, PDGFA, ADAM10, COA1, KCNQ1, MTARC2, CTSS, ARHGAP5, INHBB,
C8orf48, C6orf89, COL6A1, MTCL2, LHFPL3, FZD7, LTBP3, PNPLA2, LIMCH1, TFE3, SEL1L, LEF1, AAK1, AMOTL1, DNAL1, DOK7, PALB2, HECA, ANXA6, DUOX1, ZG16B, PACSIN2, UBE2H, NRBP2, IVL,
KLF12, PRIMPOL, GGTLC1, KLHL22, IFIH1, C1orf116, NPTN, GPC5, TRPV5, COPZ2, ILRUN, FOXQ1, GALC, FBXO9, NCOA7, SELENOM, COBLL1, GM2A, TMEM200B, SEPTIN8, LEMD2, TMEM59L, GLG1, CST2, DCUN1D3,
PIGT, PTN, CDHR1, PPBP, PXDC1, APOBEC3G, FNDC4, FAM110B, ADGRG3, NEDD9, WNT6, PCYOX1, HOXD11, H4C15, HUWE1, EPGN, RABGAP1, TTC28, ZNF7, HLA-F, GRK1, CACNA2D1, MPG, TMEM214, KCND2,
CBX4, SNRPN, KIF13A, ARG2, HS6ST1, EYA4, DHRSX, NFE2L1, CADPS2, UGGT1, STOML1, PLXNA2, PTPRN2, ZNF503, ITPKA, PLXNA4, COLGALT2, GAL3ST4, GASK1B, HERPUD2, ALDH1A3, EPPK1, KHDRBS2, MAG, CABLES2,
AP3S2, RNF39, COG7, MRTFA, PGAP2, LGR5, B4GALT1, TAPBP, SWAP70, CSTA, NRM, CDPF1, MID2, MIOS, ZBP1, MINDY2, LGI3, TMEM191C, IDNK, L3MBTL4, VGLL1, FKBP14, BEND7, TRPV4, CDH5,
MEX3D, POLGARF, IRX1, LGALSL, HLA-E, SUN2, ZNF714, COG1, JDP2, ABHD15, F8A2, SHROOM3, USP47, XKRX, SPTSSB, EYA2, TRIOBP, LCE2A, RNF144A, TACR1, CHURC1-FNTB, AMZ2, DMPK, CYP2R1, SIRT2,
LRIG1, DISP2, NIPA1, HAGH, ANXA4, FBLN1, ANO6, ELAPOR2, FCRL6, TSPAN13, ZNF469, MRGPRE, ADCY1, SLC2A8, PLA2G4C, FBXL16, RABEP2, HSD17B12, CRY2, GNG11, DCLK1, SORL1, ACP2, SLC44A2, GALNT14,
INA, TGFB1I1, SH3D19, WIPF1, UEVLD, ARK2C, ATP2B4, SERPINE1, S1PR3, EPB41L1, ATP1B1, SPPL2A, SNN, PHF2, GPRIN2, ANK2, VPS9D1, SERINC2, RDX, COL7A1, CYB5R1, RBFOX2, UGT1A4, NR3C2, ATP6V1E1,
ESAM, RUNX3, CILP2, SCARB2, PRR32, MPC1, SLC17A5, WNT7B, ESM1, SRP14, FSTL3, TYRO3, CPA4, CASQ2, PSG6, METTL9, CNPY3, CAPNS2, CDH2, KRT14, ARFGEF3, CDIPT, SLCO3A1, TCF7L1, COL4A6,
TWSG1, GOSR1, SLC35E4, CSNK1E, TP53I13, GJA5, LDAF1, GTPBP1, HOMER2, RASSF10, HEXA, GALNT1, DYNLT3, ZNF747, IFT52, BAIAP2L1, ZNF655, ZFAND3, HLA-B, MYO1D, TOR4A, ICOSLG, SACK1F, ARFGAP3, TMEM9B,
SLC22A5, SLFN5, TRIM68, GLCE, FAM50B, CTSB, CACNA2D3, OPN3, ATP8B4, CHMP6, PABPC4L, TXNDC11, ANXA8L1, VPS35L, CNRIP1, HOXD3, EVPL, PXT1, MAPK8IP1, MAZ, GPX3, KIAA0232, GUCA2A, GPC1, SAMHD1,
MYLK4, ATXN10, PPP1R3G, WHR1, MAOA, KRTAP3-1, WNT7A, TINAGL1, KLK10, JARID2, ZFPM2, H1-2, DNAJB2, BLVRA, ZFTRAF1, PMM1, TLE5, CYP26B1, UCHL1, NCAPG, TNFSF15, CEACAM19, RTN1, ARHGAP31, NID1,
CCDC134, SLC36A4, DRC8, DPYSL5, PRDM5, C2CD3, JAG1, B2M, CHSY3, LY6G6C, UBR1, RMND5B, CDAN1, SPMIP5, HSPG2, BACE2, GDE1, CD99, RNF144B, DST, PCTP, ST3GAL4, CTSD, KANK1, PODXL,
ADAMTS5, GCAT, SCNN1B, ZDHHC14, PARP3, C6orf132, WNK2, NCOR2, ECE1, HECTD1, SNX25, PDXDC1, MAGED2, HOXD4, RIN3, RHBDF1, TEAD2, TMEM248, ABLIM3, HEXB, CDC42BPA, MYEF2, FGD3, HAPSTR1, IL13RA1,
SANBR, CADM4, WNT10A, GPSM1, MGAT5B, GPR27, KLRF1, UTY, GREP1, ATP6AP2, SESTD1, IGSF9, EMC7, PEDS1, PCDH20, PLEKHG4B, CBFA2T3, NECTIN2, FBLIM1, MINDY3, NEK1, CD55, TNFAIP1, GBP4, RNF121,
EPDR1, OXCT1, SIRPA, ADGRF4, TMEM41B, KCTD12, GPR137, RALGAPA1, HIVEP1, GOLGA8B, NPEPL1, MN1, LIN7A, ZMYND11, PIP5K1C, EIF2AK1, PDGFB, EMP2, KLC1, CRIM1, PLXNB2, MYO7B, EPHA1, IQCK, ADCK1,
STS, SEL1L3, SMIM30, FUT3, CARD6, METRNL, SPINT2, NUCB2, MAN2B2, NEURL1B, PTHLH, NFE2L2, NCOA1, ASPSCR1, PXDN, GPRC5B, DMRTA2, H2BC5, CTF1, TP53I3, CPNE1, TSPOAP1, TFPI2, FAM174A, SYTL2,
SPOCK2, TMED4, MCC, GATA3, TMBIM1, SCAMP2, PCDH10, SLC48A1, CUTA, NETO1, RGS12, STOM, HID1, SLC1A4, NKD1, ARHGAP23, AHCYL2, HUNK, AXL, FLRT2, LANCL3, PLD5, CDYL, ITGA4, FKRP,
PTPRT, SCARF2, SLC25A37, PPFIBP2

Down-regulated or lower (781):
ABCA1, ABCB7, ABCC2, ACACA, ACAD10, ACADM, ACLY, ACSL4, ADAT2, ADSS2, ADTRP, AEBP2, AGPAT5, AGTPBP1, AIFM1, AK2, AKAP10, ALPK3, AMMECR1, ANAPC5, ANKRD28, ANKZF1, AOC2, AOC3, APAF1,
APOL1, APPL1, APPL2, ARF3, ARFGEF1, ARHGAP18, ARHGEF3, ARHGEF7, ARL14, ARL5A, ARLN, ARPC3, ARSL, ASAP1, ASPH, ASXL1, ATF7, ATF7IP, ATG4C, ATG7, ATP11C, ATP5F1A, ATP5F1B, ATP5MC2, ATP5MC3,
ATP5PB, ATP5PO, ATP6V1C1, ATPAF1, ATXN2, ATXN7L3B, AZIN1, B4GALT5, BAG2, BATF3, BAZ2A, BBS7, BBX, BMPR1B, BNC2, BNIP3, BNIP3L, BRD8, BRK1, BRWD3, BSPRY, BTC, BTF3L4, BTG3, BTN3A3,
C12orf75, C14orf119, C17orf58, C18orf54, C1GALT1C1, C21orf91, C5orf63, C6orf120, CAAP1, CACUL1, CALM3, CAND1, CASP8, CATSPERZ, CCDC125, CCDC18, CCDC198, CCDC51, CCDC77, CCDC88A, CCNG1, CCT8, CD302, CDA, CDC40,
CDC7, CDK4, CDKN2A, CENPV, CEP83, CFAP20DC, CFAP251, CGGBP1, CHCHD2, CHD7, CHDH, CHMP4C, CHURC1, CLNS1A, CMC1, CMTM7, CNOT10, CNOT2, CNOT6, CNPY2, COPS5, COPZ1, COQ8A, COX10, COX14,
COX15, COX6A1, COX7A2, COX7A2L, COX7B, COX7C, CPSF6, CPT2, CPVL, CRNKL1, CRTAP, CSNK2A2, CSPP1, CSTB, CT83, CTNNB1, CXADR, CYRIB, CZIB, DAND5, DARS1, DARS2, DAZAP2, DBI, DBNDD1,
DBT, DCAF12, DCP1A, DDHD2, DDRGK1, DDX11, DDX55, DENND2A, DEPDC1, DFFA, DIP2A, DMKN, DMRTA1, DNA2, DNAH11, DNAJC22, DNAJC7, DOCK7, DPH5, DSCAM, DSG1, DTD1, DYNC2H1, EBPL, ECI2,
EEF1A1, EEF1AKMT1, EEF1B2, EEF1G, EFR3A, EGFR, EIF2B1, EIF2B3, EIF3E, EIF3H, EIF4A1, EIF4B, EIF4EBP1, ELOC, ELP6, ENO2, ENTPD6, EPN2, EPS15, EPS8, ERBIN, EREG, ERP29, ESF1, ETFB,
FAF1, FAM162A, FAM199X, FAM216A, FBL, FBXO21, FBXO32, FGF13, FGFR4, FKBP1A, FMNL3, FNTA, FOXJ3, FOXO3B, FRG1, FUBP1, FXR1, FXYD5, GABPA, GABRB3, GABRE, GALNT6, GATC, GDNF, GFOD2,
GIT2, GJB7, GMNN, GNAI2, GNG4, GNG5, GNL3, GNPDA1, GNPDA2, GNPNAT1, GNS, GOLGA8A, GPBP1L1, GPER1, GPHN, GPN3, GRIN2D, GRSF1, GTF2B, GTF2H3, GTF3A, H1-3, H2BC9, HADHA, HAVCR1,
HCAR1, HDGFL3, HDHD2, HECTD3, HENMT1, HFE, HHLA1, HIP1, HKDC1, HNF1B, HNF4G, HNRNPA1, HNRNPH2, HOOK1, HOXA3, HPDL, HPRT1, HSFX1, HSPA4L, IDH3G, IDS, IGF2BP2, IKZF5, IL17RD, IMMT,
IMPA1, IMPDH2, INTS13, INTS8, IPMK, IPO8, ITGB3BP, JAK1, KALRN, KCNQ3, KCTD14, KDM1A, KDM2B, KDM4A, KDM4C, KGD4, KHDC3L, KHDRBS1, KHDRBS3, KIAA0753, KIAA1143, KICS2, KIF20B, KLHL23, KLHL8,
KLHL9, KLRG2, KRTAP11-1, KYNU, LAMTOR5, LAPTM4B, LARS1, LARS2, LAS1L, LBR, LDHB, LDOC1, LETM2, LIAS, LIMD1, LONRF1, LPCAT1, LRATD2, LRRC40, LRRK1, LTA4H, LZTFL1, MAGEB2, MANF, MAP2K7,
MAP3K15, MAP3K21, MAP7D3, MAPKAPK5, MAVS, MCCC2, MCOLN2, MED13L, METAP2, MGME1, MICOS10-NBL1, MIER1, MKKS, MKRN2, MLLT3, MMACHC, MMD, MNMIP1, MORF4L2, MPHOSPH9, MRE11, MRPL13, MRPL16, MRPL37, MRPL39,
MRPL45, MRPL48, MRPS17, MRPS25, MRPS26, MRPS30, MRPS35, MRPS9, MTAP, MTF2, MTFR1, MTPAP, MTRFR, MUTYH, MYC, MYCBP, MYH10, MYL6B, MYLK, MYO9B, NAA25, NACA, NAIP, NAP1L1, NARS2,
NASP, NBPF8, NDRG1, NDUFA1, NDUFAF3, NDUFAF6, NDUFV1, NEB, NEFM, NEK6, NFXL1, NFYC, NGLY1, NKRF, NME2, NOAZFP, NONO, NOTCH2, NPEPPS, NR5A2, NRDC, NRSN2, NSUN4, NTAQ1, NUP107,
NUP210, NUP37, NUP88, OAF, ODF2L, OGT, OMA1, OR4C6, OS9, OSBPL10, OXA1L, PABIR2, PABPC1, PABPC4, PAEP, PAG1, PAICS, PAIP2, PARD3, PARPBP, PARS2, PAX8, PCCB, PCDHA11, PCED1B,
PCNP, PDHB, PDPK1, PFKM, PFN2, PGK1, PGM1, PHB2, PHF6, PHF8, PIAS2, PIP4K2A, PIP4K2C, PKIB, PKN2, PLAU, PLIN2, PNRC2, POLR2H, POP5, POTEF, PPFIA4, PPIP5K2, PPP1CC, PRDM10,
PRDM4, PRDX1, PRDX3, PRDX5, PRIM1, PRMT6, PRPF38A, PRPSAP2, PRR13, PRR7, PRSS21, PRTFDC1, PSIP1, PSMD10, PSPH, PSRC1, PTBP2, PTGR3, PTGS1, PTMA, PUDP, PXMP2, PYGB, QARS1, QRICH1,
R3HCC1L, RAB29, RAB2A, RAB3B, RABGGTB, RACK1, RAD54L, RAMP1, RAPGEF5, RBBP9, RBMS2, RBMX2, RBMXL1, RCL1, RFC5, RFT1, RHOA, RIMKLA, RLF, RLIM, RNASEK, RNF10, RNF123, RNF212, RNF220,
RNLS, RPE65, RPL10A, RPL11, RPL13A, RPL14, RPL15, RPL17-C18orf32, RPL18, RPL18A, RPL19, RPL21, RPL22, RPL22L1, RPL23, RPL23A, RPL26, RPL27, RPL28, RPL29, RPL3, RPL30, RPL31, RPL32, RPL34,
RPL35, RPL35A, RPL36, RPL36A, RPL36A-HNRNPH2, RPL37, RPL37A, RPL38, RPL39, RPL4, RPL41, RPL5, RPL6, RPL7, RPL7A, RPLP0, RPLP2, RPS11, RPS12, RPS18, RPS20, RPS21, RPS23, RPS24, RPS25,
RPS27, RPS27A, RPS28, RPS29, RPS3, RPS3A, RPS4X, RPS6, RPS8, RPS9, RPSA, RRAGA, RRM2B, RSKR, RSRC1, RTL1, RTL3, RTL8A, RUMY2, SARNP, SARS1, SBNO1, SCAMP1, SCD, SCGB3A2,
SCMH1, SCN8A, SDCBP, SEC61G, SELENOF, SERBP1, SERF1A, SETD5, SF3B3, SFMBT1, SFXN4, SGK3, SGSM2, SHMT1, SHMT2, SHOC1, SHQ1, SIGMAR1, SINHCAF, SIX1, SKIC3, SLC27A5, SLC35D2, SLC4A7, SLC5A3,
SLC6A11, SLC6A6, SLCO1B1, SLTM, SLX4IP, SMAP2, SMARCA4, SMARCC1, SMIM10, SMU1, SMUG1, SNAI1, SNAPC3, SNRNP35, SNX14, SNX16, SNX2, SNX5, SOS1, SOX12, SPATA13, SPRED3, SPRY3, SRGAP2C, SRSF9,
SSR4, ST6GALNAC4, STAC, STAG2, STAT6, STAU2, STC1, STK26, STOML2, STX7, SUDS3, SUMF2, SUPV3L1, SVBP, SYNGAP1, SYT14, TAC4, TAF4, TAF5, TASOR, TASP1, TBC1D30, TBC1D3D, TBK1, TCAIM,
TCF24, TCF7L2, TEKT3, TELO2, TERF1, TFB1M, TFCP2, THOC2, THOC3, THUMPD3, TIMD4, TIPE1, TKT, TLN1, TM4SF18, TMA7, TMBIM6, TMCC3, TMED5, TMEM150B, TMEM154, TMEM69, TMEM70, TMF1, TMLHE,
TMSB10, TNFRSF25, TOM1L1, TOMM70, TOP2B, TOPORS, TOX4, TPD52, TPI1, TPT1, TRAPPC1, TRIM10, TRIM33, TRIM55, TRIT1, TRNP1, TRNT1, TRPS1, TSC22D1, TSEN2, TSFM, TTF2, TXNDC12, U2SURP, UBA3,
UBE2E1, UBE2E2, UBE2R2, UBE2W, UBL5, UBR5, UGCG, UGT8, UHRF2, UPF3B, UQCRH, UROD, USP22, USP24, USP25, USP33, UST, VAMP5, VCPIP1, VHL, VOPP1, VPS33A, VPS35, WAC, WARS2,
WASF3, WASHC4, WDR12, WDR35, WDR48, WDR54, WDR59, WDR6, WNK4, XAGE1A, XCL2, XIAP, XPO7, XRN2, YARS1, YBX1, YBX3, YIPF1, ZBTB10, ZBTB33, ZCCHC4, ZCCHC7, ZFAND1, ZFAT, ZFP1,
ZFP37, ZFTA, ZMYM1, ZNF121, ZNF141, ZNF143, ZNF169, ZNF257, ZNF280C, ZNF300, ZNF33A, ZNF33B, ZNF395, ZNF438, ZNF445, ZNF532, ZNF626, ZNF654, ZNF665, ZNF667, ZNF706, ZNF718, ZNF740, ZNF84, ZNF860,
ZNF891, ZNHIT6, ZP3, ZRANB2, ZYG11A, ZZZ3

Study: GSE193258, GSE193259
